# carbinoxamine-3466

Organism: Homo sapiens
Source: Harmonizome dataset CMAP Signatures of Differentially Expressed Genes for Small Molecules
Set type: small molecule perturbation
Association: gene-small molecule associations by differential expression of gene following small molecule perturbation
Measurement: gene expression by microarray

Increased expression (99):
- RALGPS1 (Ral GEF with PH domain and SH3 binding motif 1)
- ZHX3 (zinc fingers and homeoboxes 3)
- TNFAIP2 (TNF alpha induced protein 2)
- RNF122 (ring finger protein 122)
- ZFP36L2 (ZFP36 like 2 zinc finger CCCH-type)
- E2F4 (E2F transcription factor 4)
- HFE (homeostatic iron regulator)
- SLC44A1 (solute carrier family 44 member 1)
- LILRB3 (leukocyte immunoglobulin like receptor B3)
- EWSR1 (EWS RNA binding protein 1)
- HRK (harakiri, BCL2 interacting protein)
- DAPP1 (dual adaptor of phosphotyrosine and 3-phosphoinositides 1)
- PPARG (peroxisome proliferator activated receptor gamma)
- SH3BP2 (SH3 domain binding protein 2)
- A4GNT (alpha-1,4-N-acetylglucosaminyltransferase)
- SAG (S-antigen visual arrestin)
- AKT2 (AKT serine/threonine kinase 2)
- SSBP3 (single stranded DNA binding protein 3)
- PDE4DIP (phosphodiesterase 4D interacting protein)
- NOL10 (nucleolar protein 10)
- GPER1 (G protein-coupled estrogen receptor 1)
- ZNF350 (zinc finger protein 350)
- PLCB2 (phospholipase C beta 2)
- IGHG1 (immunoglobulin heavy constant gamma 1 (G1m marker))
- EXOC7 (exocyst complex component 7)
- PHF8 (PHD finger protein 8)
- CIC (capicua transcriptional repressor)
- KCTD13 (potassium channel tetramerization domain containing 13)
- GRK5 (G protein-coupled receptor kinase 5)
- CD1E (CD1e molecule)
- RARA (retinoic acid receptor alpha)
- BCKDHB (branched chain keto acid dehydrogenase E1 subunit beta)
- FH (fumarate hydratase)
- NMT1 (N-myristoyltransferase 1)
- CHML (CHM like Rab escort protein)
- MTA2 (metastasis associated 1 family member 2)
- SMARCD3 (SWI/SNF related BAF chromatin remodeling complex subunit D3)
- SCAMP1 (secretory carrier membrane protein 1)
- EMID1 (EMI domain containing 1)
- SAMD4A (sterile alpha motif domain containing 4A)
- SH2B1 (SH2B adaptor protein 1)
- SLC67A1-AS (SLC67A1 antisense RNA)
- LDB3 (LIM domain binding 3)
- NFKBIL1 (NFKB inhibitor like 1)
- HTR1E (5-hydroxytryptamine receptor 1E)
- ADARB1 (adenosine deaminase RNA specific B1)
- GLRX3 (glutaredoxin 3)
- CFLAR (CASP8 and FADD like apoptosis regulator)
- SERPINA5 (serpin family A member 5)
- GDPD5 (glycerophosphodiester phosphodiesterase domain containing 5)
- SBNO1 (strawberry notch homolog 1)
- SCAND2P (SCAN domain containing 2 pseudogene)
- CD24 (CD24 molecule)
- GYG2 (glycogenin 2)
- SLC24A3 (solute carrier family 24 member 3)
- SERPINA1 (serpin family A member 1)
- SLC12A4 (solute carrier family 12 member 4)
- PP14571
- SRI (sorcin)
- SIDT2 (SID1 transmembrane family member 2)
- PCDHA6 (protocadherin alpha 6)
- STARD3 (StAR related lipid transfer domain containing 3)
- NOL12 (nucleolar protein 12)
- ITGB1 (integrin subunit beta 1)
- NRSN2 (neurensin 2)
- CARTPT (CART prepropeptide)
- APBA2 (amyloid beta precursor protein binding family A member 2)
- SLC52A1 (solute carrier family 52 member 1)
- ARHGDIG (Rho GDP dissociation inhibitor gamma)
- SIRT4 (sirtuin 4)
- MYOF (myoferlin)
- TRAF2 (TNF receptor associated factor 2)
- ASAP3 (ArfGAP with SH3 domain, ankyrin repeat and PH domain 3)
- TRIM36 (tripartite motif containing 36)
- ITGB3 (integrin subunit beta 3)
- STC1 (stanniocalcin 1)
- TMC6 (transmembrane channel like 6)
- ECE1 (endothelin converting enzyme 1)
- PTDSS2 (phosphatidylserine synthase 2)
- PI4K2A (phosphatidylinositol 4-kinase type 2 alpha)
- TIMP3 (TIMP metallopeptidase inhibitor 3)
- GNE (glucosamine (UDP-N-acetyl)-2-epimerase/N-acetylmannosamine kinase)
- COL9A2 (collagen type IX alpha 2 chain)
- PIM2 (Pim-2 proto-oncogene, serine/threonine kinase)
- PLEKHF1 (pleckstrin homology and FYVE domain containing 1)
- COL6A1 (collagen type VI alpha 1 chain)
- RAD52 (RAD52 DNA repair protein)
- ARHGEF17 (Rho guanine nucleotide exchange factor 17)
- ARID4B (AT-rich interaction domain 4B)
- STS (steroid sulfatase)
- OSGIN1 (oxidative stress induced growth inhibitor 1)
- ACTG2 (actin gamma 2, smooth muscle)
- SBNO2 (strawberry notch homolog 2)
- TMEM63A (transmembrane protein 63A)
- CISH (cytokine inducible SH2 containing protein)
- KRT17 (keratin 17)
- COL5A1 (collagen type V alpha 1 chain)
- POMT2 (protein O-mannosyltransferase 2)
- UTRN (utrophin)

Decreased expression (98):
AKAP12 ANKFY1 APBB3 ARHGEF26 ARL15 B4GALT2 BGLAP BPGM BRPF1 C1orf216 CASZ1 CCDC85C CD302 CDC37L1 CHAC1 CLDN15 CLSPN CORT CRYBB2P1 CTDP1 DGKD DYNC2I1 DYRK3 EEF2KMT EFL1
ELOVL4 EPB41L5 ERMAP FAM169A FAM53B FBXL2 FEM1C GALK1 GCNT2 GPATCH3 GTF2H3 H3C2 HSD17B11 INPP5E IPO8 KIF13B LIG3 LOC202181 LPCAT3 LPIN2 LRRC49 MAST3 MBTD1 MFSD11 MKS1
MRPL52 NALF2 NDE1 NIPAL2 P3H1 PDK1 PLCB3 PLEKHO1 PROS1 RASAL1 RCBTB1 RWDD3 SEM1 SEZ6L2 SIRT6 SLC12A8 SLC20A2 SLC25A22 SLC26A6 SLC9A2 SMYD5 SRD5A3 SREK1IP1 SSR3 STAG3L1
STK25 SUZ12P1 TDRD1 TESC THAP7 THOP1 TNKS2 TOLLIP TOP6BL TRIM66 TRMT2B TRPV1 TUBA3C UBQLN4 USP20 USP27X VPS39 WDR76 ZNF211 ZNF282 ZNF33B ZNF768 ZSCAN5A
